# Il-17 Signalosome Robust Feedback GSE150410 1

Organism: Mus musculus
Source: Enrichr library RNAseq Automatic GEO Signatures Mouse
Set type: genes differentially expressed between conditions of a GEO RNA-seq study

Up-regulated or higher (250):
Abcc1, Abtb2, Adtrp, Aebp2, Afap1l2, Aff1, Amotl1, Ampd3, Arhgef40, Atp2b4, Atp8b4, B4galt5, Bahcc1, Bcl10, Bcl3, Bhlhe40, Bid, Birc2, Birc3, Ca13, Casp4, Ccdc8, Ccl2, Ccl20, Ccl7,
Ccl9, Ccnl1, Cd44, Cd47, Cd82, Cdc42ep5, Cdk6, Cebpd, Cep43, Clcf1, Col27a1, Col5a3, Creb3l1, Crnkl1, Csf1, Ctps1, Cttnbp2nl, Cx3cl1, Cxcl1, Cxcl10, Cxcl5, Daam1, Dcxr, Ddr1, Denr,
Dr1, Dram1, Dtwd1, Egr3, Elf2, Elovl7, Epb41l2, Ermap, Ern1, Fam133b, Fas, Fgf7, Flacc1, Flnb, Fndc7, Fosl1, Foxo3, Foxs1, Frmd4a, Frmd6, Gcnt2, Gm12715, Gm16867, Gm17334, Gm28437,
Gnl3, Gpbp1, Grk5, Gypc, Hcar2, Hivep1, Hivep2, Hivep3, Hk2, Icam1, Icosl, Ier3, Ier5, Ifnar2, Ifngr1, Ifngr2, Igsf3, Il10rb, Il1r1, Il1rl1, Insyn1, Irf5, Jak2, Jun, Junb,
Katna1, Kctd11, Klf5, Klf6, Ktn1, Lif, Lrch3, Lrig1, Lrrc32, Ltbp2, Maff, Map4k4, Mapk11, Mat2a, Lpcat4, Mcc, Mfhas1, Micall2, Mmp9, Mnt, Mt2, Mvp, Nfe2l1, Nfe2l2, Nfe2l3,
Nfkb1, Nfkb2, Nfkbia, Nfkbib, Nfkbid, Nfkbie, Nfkbiz, Ninj1, Ninl, Nipal1, Nopchap1, Ntn1, Orc1, Osmr, Papss2, Parp8, Pdgfb, Phip, Phlda1, Phldb1, Pik3c2b, Pik3r5, Plekhf1, Plscr1, Plscr2,
Ppp4r2, Prl2c2, Prrg1, Psd, Psmd10, Ptp4a1, Ptpn2, Ptpre, Ptx3, Tns1, Rab30, Rab32, Rab8b, Rad52, Radil, Rap2b, Raph1, Rbpj, Rbpj-ps3, Rela, Relb, Resf1, Rffl, Rfx5, Rgs3,
Rhbdf2, Rhog, Riok3, Ripk2, Rnf122, Rnf19b, Runx1, S1pr2, Sack1c, Sash1, Sbno2, Scube3, Serpina3g, Serpina3h, Serpina3i, Sgk3, Sgms2, Sik1, Slc11a2, Slc12a2, Slc38a7, Smim3, Smurf1, Snai2, Spata13,
Spsb1, Spty2d1, Stk10, Stk17b, Stx11, Stx6, Sufu, Synj2, Sytl2, Tank, Tjp2, Tlr2, Tmcc3, Tnfaip2, Tnfaip3, Tnfrsf1b, Tnip1, Tnip3, Traf1, Traf3, Traf3ip2, Trim47, Trp53, Tsc22d1, Tsku,
Ttc39c, Tyk2, Uap1, Ubp1, Usp6nl, Vcam1, Vezf1, Vps37c, Wdr36, Ylpm1, Zbtb7c, Zc3h12a, Zeb1, Zeb2, Zfp263, Zfp296, Zfp36l1, Zfp36l2, Zfp599, Zfp719, Zfp867, Zhx2, Zmiz1, Znrf1, Zswim4

Down-regulated or lower (250):
2310022B05Rik, 2510002D24Rik, 9930012K11Rik, Abcb10, Abcd2, Acaa2, Acads, Adamts5, Adck5, Adgrl2, Adra1d, Agfg2, AIM1, Akap17b, Amot, Ankrd37, Apbb1, Aph1b, Aqp5, Arhgap32, Arhgef18, Armc9, Arxes2, Atp5if1, Atp5mc2,
Bambi, Bcl7a, Bcl9l, Bmp4, C1qtnf1, Cacna1a, Camk2g, Camkk1, Cand2, Cbln3, Cbx8, Ccdc74a, Ccnd3, Ccng2, Cd24a, Cdc42ep2, Cdkn1b, Cdkn2c, Cdkn2d, Cep250, Chst1, Chst12, Cmklr1, Cnksr3, Crat,
Crebl2, Crip2, Crlf3, Ctxnd1, Cxcr4, Dchs2, Ddit4l, Dedd2, Dhrs3, Dixdc1, Dlx5, Dlx6, Dym, Dynlt1b, Ebp, Efna4, Elmod3, Elob, Emc9, Epha4, Ephb3, Ephb6, Ethe1, Fam13c, Fblim1,
Fbxo10, Fbxo21, Fbxo31, Foxd1, Foxd2, Frmd8, Frs2, Fzd1, Fzd2, Fzd4, Fzd8, G430095P16Rik, Gab1, Gadd45g, Gamt, Gata2, Gm12481, Gm18537, GM20678, Gm21985, Gm4294, Gpd1l, Gper1, Gpr146, Gpsm1,
Gpsm2, Gsr, Hdac5, Helb, Hes1, Hexim1, Hoxa9, Hpgd, Hras, Hrct1, Ier5l, Irak2, Irs1, Irs2, Irx5, Isyna1, Itga3, Itsn1, Ivd, Jade1, Kat6b, Katnb1, Kazald1, Kcnf1, Kctd10,
Kctd7, Kif21a, Kif22, Klf2, Klhl26, Klk10, Lasp1, Lfng, Lrfn4, Lrp6, Lrrc75a, Lyst, Lzts1, Mad2l2, Map3k12, Ebf3, Mast3, Mat2b, Mecom, Mgst3, Mknk2, Mllt3, Mmgt2, Mn1, Mocs1,
Mrm2, Mtfp1, Mtmr4, Mtor, Mtus1, Mtus2, Nacc2, Napepld, Nceh1, Nectin1, Nherf2, Nipa1, Nox4, Ormdl2, P2ry14, Palm, Parp16, Patz1, Pcdh10, Pdgfrb, Pdlim2, Pfkm, Pik3r2, Pitx1, Pkn1,
Plekho1, Plpp1, Plxna1, Plxna2, Prickle2, Prr12, Rab3a, Rab3il1, Rab3ip, Rab7b, Rassf7, Rex1bd, Rflnb, Rfx2, Rgma, Rnaseh2c, Rpl37a, Rtkn2, Rubcnl, Ryr1, Serpinb8, Sgsm3, Sh3gl1, Ski, Slc12a9,
Slc1a6, Slc25a13, Slc2a8, Slc37a2, Slc40a1, Slc44a2, Smad6, Smarca1, Smim11, Smyd4, Snta1, Sord, Sox9, Sp8, Spart, Spata2l, Spon2, Ssna1, St3gal5, Stard9, Steap2, Steap3, Syne3, Tesk2, Thbs1,
Them6, Tigd3, Tle4, Tnrc18, Tnrc6a, Tnrc6b, Tnrc6c, Tns2, Tpgs2, Tram2, Trim2, Trpv6, Ttc22, Usp20, Vegfd, Wasf1, Wdr6, Yif1b, Zbtb12, Zfc3h1, Zfp362, Zfp395, Zfp579, Zfp637, Zfp998

Study: GSE150410
